STK11 knockdown 96h MCF7
Homo sapiens, Enrichr library L1000 Kinase and GPCR Perturbations

Set type: genes differentially expressed after knockdown, knockout, mutation or overexpression of the named gene
Resource: https://clue.io/

Up-regulated or higher (300):
ABCB8, ABCD1, ACSBG2, ACTG1, ACTL7A, ACTR6, ADAM30, ADRB3, AFG2B, AGFG1, AGRP, AHI1, AIRE, AKT2, ALG12, ALMS1, ANAPC1, ANKRD17, APOL5, AQR, ARHGEF1, ARIH2, ASIP, ATP5F1B, ATP6V0A4,
ATR, ATXN8OS, BAK1, BBS9, BLTP1, BLZF1, BMP8B, C1orf35, CACNA1B, CACNA1G, CAPN10, CAPN15, CARD14, CATSPERG, CBX4, CCDC82, CCN4, CD24, CD40LG, CDHR2, CDK13, CEP152, CEP43, CEP97, CHPF,
CHST10, CIITA, CLDN11, CMKLR2, COA1, COL14A1, COMT, COPS8, COX5A, CPLANE1, CRISP2, CROCC, CRYBG2, CRYZL1, CT55, CTAG2, CTAGE11P, CYP2R1, DDX28, DELEC1, DENND1C, DHX57, DISC1, DLEC1, DLG1,
DLK2, DMC1, DMPK, ECE2, EDN2, EEF1B2, EML2, ERICH1, ERLIN2, FAM120C, FAM184A, FASTKD2, FBXW4P1, FGFR1, FHIP2B, FOXE3, FRK, FRMD4B, GABRQ, GALR3, GARNL3, GATA4, GCK, GJD2, GLUD2,
GNA11, GNRH1, GOLGA6A, GPR135, GPR173, GPR4, GPR50, GRIN2C, GRIN2D, GTPBP1, H4C7, HAP1, HAPLN2, HDDC2, HIBCH, HIC2, HNRNPA1, HPSE2, HR44, HS3ST3B1, HSPA1L, IGHG1, IGHV5-78, IGLV6-57, IL12A,
IL19, IL26, IL9, INTS11, INTS6, IQCH, ITPKC, IVD, KAT2A, KCNAB3, KCNK15, KIR3DX1, KPNA2, KRT37, KYAT1, L3MBTL1, LEMD3, LMF2, LOC100130741, LOC202181, LRIT1, LRRC14, LZTR1, MAGEA10, MAGEC3,
MAN1A2, MAP4K1, MAPK8IP3, MATN3, MBOAT7, MCFD2, MCM3AP-AS1, MEAK7, MIER2, MMP15, MOS, MR1, MROH7, MRPS12, MTNR1A, MUC3A, MUSK, MYCBP, MYT1, NBR2, NDUFAF7, NIPAL3, NPHP4, NPY2R, NRL,
NRXN2, NSD3, NSFL1C, NTN1, NTN3, NUP43, OMP, OR10C1, OR1F2P, OR2B6, OR7C1, OR7E19P, OTUD4, P2RX2, PADI3, PALS1, PCCB, PCNX2, PDCD2, PEX3, PIDD1, PLA2G6, PLEKHA8P1, PLSCR2, POFUT2,
POLR1D, POLR2A, POP1, PPIL2, PPIP5K1, PPP6R2, PRICKLE3, PRPS1L1, PRRC2A, PSTPIP1, QPCTL, RAB40AL, RAD52, RAE1, RAG2, RBM15, RBM26, RBMXL2, REPS1, RFX3, RNF2, RPAP1, RPL17, RPL29, RPL3,
RPS15A, RUNX2, RXFP3, SBF1, SCAND2P, SCLY, SCTR, SDF4, SEC63, SEPTIN6, SERPINB13, SH2B1, SLC22A13, SLC25A17, SLC25A6, SLC28A3, SLC4A5, SLC5A7, SLC66A3, SLC9A3, SLIT3, SNTB2, SOHLH2, SOX21, SPHK2,
SSX3, SSX5, STAMBPL1, STEEP1, STIM1, STK11, TAF1C, TBKBP1, TBP, TCP10L3, TDRD3, TIGD6, TLL2, TMC6, TMED3, TMEM248, TMF1, TNK2, TOP3B, TRAF3IP2, TREH, TRIM46, TSNAXIP1, TTC4, TUBA8,
TUT4, UBIAD1, UBOX5, UNKL, URB1, USP34, VPS13D, VPS50, VWA8, WNT6, WT1-AS, ZC3HAV1, ZFR2, ZKSCAN5, ZNF10, ZNF142, ZNF208, ZNF211, ZNF224, ZNF257, ZNF276, ZNF304, ZNF324B, ZNF614, ZNF814

Down-regulated or lower (300):
MMP20, CNDP2, RECQL5, KCNB2, AGAP2, PCDH11X, AFF2, HECW1, EMILIN2, CDK5R2, ZNF80, ANKRD36BP2, PRKN, TRMO, LRTM1, TRIM48, AVPR2, RAD21L1, KIAA0408, SPAM1, AVPR1A, FOXP3, GFM1, GPR75, PBOV1,
NHERF4, WRNIP1, PFKFB4, SPATA31F2P, PTPRJ, KCTD17, NUDT7, GLRA3, NR5A1, CCDC144A, IL37, EXOC6B, ATG10, TAS2R9, ELOA2, LOC100505960, OR2S2, SMAD4, UBXN1, ZNF384, RPL8, MAU2, SIGLEC7, PIK3R4, CHTOP,
MAGEB4, H2AZ1, MUS81, TAS2R7, MYO7B, MYO3A, GLRA1, VIPR2, NOCT, PVT1, RBP3, USP22, KLHL18, IFNA16, MMP24, EIF4G2, C3orf36, TAAR5, FLJ11292, IL23A, RNF17, SPACA1, FAM186A, ALOXE3, BPESC1,
ANXA2, BEST1, IL17A, HTR7, SMIM2, AP4E1, ARMH3, CRYBB2P1, NAG18, HABP4, FGF22, FAM13C, ITFG2, HUNK, EXOSC1, DIAPH3, OR5I1, FGF23, ADCY10, IMPG1, RPS7, LMX1B, GBX2, ZNF157, FSTL4,
NSUN7, GAD2, ANKRD53, CHMP4A, TUBB7P, PHF24, HIF1AN, CACNB1, FOXD2, KCNK13, BORCS6, PAX3, FMO6P, VDAC1, CNTN6, PDX1, F2RL3, THAP3, PRDM9, MYEF2, CAST, GP5, ZNF221, LIMD1, DCC,
SRD5A3, PPIAL4A, CRX, LINC01558, DLX6, ENTPD2, DNAJC28, GPR85, CCDC57, ACKR5, CMKLR1, GPR12, TPT1, P2RX3, PCDHGB6, IFNA2, HESX1, RRH, SYN3, IFNA7, SLC39A9, NDUFAF5, RAX, OPRM1, SP2,
SLC19A4P, H2BC15, TCP10L, GNRHR, UBC, TAF6L, HNRNPA3P1, BLTP3B, DNAH6, GABRA3, UNC93A, LAMB4, C13ORF41, NOL10, IL3, BTF3P11, ZNF81, ARHGAP28, AMACR, ADAMTS20, LOC100287483, ANKS1B, FBXW10B, PPP1R3A, TRPM1,
PRO2012, RAB6A, USP29, SOX4, KRTAP4-7, SOS2, CYP2U1, HRH4, INSL5, DCLK2, DOC2B, ZNF471, MAML3, ALX3, HNMT, KCNMB2, ULBP1, TBC1D29P, MRTFA, PPARA, BAIAP2L2, BTF3, OR2B2, OR10H1, ATP1B4,
ZIC4, AKAP6, ASS1, ZNF41, IFNA5, EIF1B, MAP2K7, GRIK2, ARHGAP26, SPATA1, CATR1, PUF60, GIPR, KCNC4, GALR1, VAC14, MTMR7, ONECUT1, ZNF355P, CASP5, KIF26B, CNTN5, LOC57399, FETUB, SLC25A30,
POU3F4, ZNF155, KRT35, HRH3, CHRNB3, DDR1-DT, NOX3, TPI1, CDK17, PLAA, KLHL35, HCN4, RPS3A, NUP153, TLR8, PGGT1B, YJU2, KRT84, UTY, DOHH, RBMY2FP, EEF1G, PCYT1B, PAIP1, RBM34,
PLA2R1, NPVF, CRHR1, BMS1, ZNF235, TMPRSS5, PRKACG, PKM, GUCA1B, KIAA0319, TAS2R4, DLGAP2, CHRNB4, MGC4859, PBRM1, DNAH2, KCNIP2, TADA2A, PTAFR, RAD51B, MTMR14, CACNG5, ZFP64, CYLC1, DIAPH2-AS1,
EPM2A, CDC14A, KIAA0509, PDPK1, CCL24, KRTAP9-9, OCLM, B9D1, RPS27A, SREBF2, SP4, TNP2, ZNF205-AS1, CNKSR2, SSTR2, CAMKK2, KNL1, LOC100507164, AGGF1, SCN8A, PTPRB, SCN2B, MAPK8IP1, TACR1, DKFZP434C153
